CPC006 RMGI 6H-lde225 (nvp-lde225)-10.0
Homo sapiens, Enrichr library LINCS L1000 Chem Pert

Set type: genes differentially expressed after treatment with a drug or compound
Resource: https://clue.io/

Up-regulated or higher (71):
- AAK1 (AP2 associated kinase 1)
- ABCC6 (ATP binding cassette subfamily C member 6)
- ABCC8 (ATP binding cassette subfamily C member 8)
- ACTL8 (actin like 8)
- ADARB1 (adenosine deaminase RNA specific B1)
- ADCY1 (adenylate cyclase 1)
- AGRN (agrin)
- ALDH6A1 (aldehyde dehydrogenase 6 family member A1)
- ALDOA (aldolase, fructose-bisphosphate A)
- ALOX5AP (arachidonate 5-lipoxygenase activating protein)
- AMBN (ameloblastin)
- ANGEL2 (angel homolog 2)
- BBS4 (Bardet-Biedl syndrome 4)
- CCNC (cyclin C)
- CDKL3 (cyclin dependent kinase like 3)
- CEP104 (centrosomal protein 104)
- CHML (CHM like Rab escort protein)
- CLEC1B (C-type lectin domain family 1 member B)
- CMAS (cytidine monophosphate N-acetylneuraminic acid synthetase)
- CUL9 (cullin 9)
- DCAF11 (DDB1 and CUL4 associated factor 11)
- DDX4 (DEAD-box helicase 4)
- DNTTIP2 (deoxynucleotidyltransferase terminal interacting protein 2)
- DOCK6 (dedicator of cytokinesis 6)
- DYNC1LI2 (dynein cytoplasmic 1 light intermediate chain 2)
- EIF4B (eukaryotic translation initiation factor 4B)
- EPHB2 (EPH receptor B2)
- ERG (ETS transcription factor ERG)
- GAPDH (glyceraldehyde-3-phosphate dehydrogenase)
- HNRNPA3 (heterogeneous nuclear ribonucleoprotein A3)
- ID3 (inhibitor of DNA binding 3)
- ID4 (inhibitor of DNA binding 4)
- IFRD1 (interferon related developmental regulator 1)
- IGKC (immunoglobulin kappa constant)
- INF2 (inverted formin 2)
- ING1 (inhibitor of growth family member 1)
- IREB2 (iron responsive element binding protein 2)
- JUN (Jun proto-oncogene, AP-1 transcription factor subunit)
- KDM4A (lysine demethylase 4A)
- KRT31 (keratin 31)
- LMO4 (LIM domain only 4)
- MPP3 (MAGUK p55 scaffold protein 3)
- NEMP1 (nuclear envelope integral membrane protein 1)
- NOTCH2 (notch receptor 2)
- NPHP4 (nephrocystin 4)
- NPR2 (natriuretic peptide receptor 2)
- NR0B1 (nuclear receptor subfamily 0 group B member 1)
- NR0B2 (nuclear receptor subfamily 0 group B member 2)
- NR2E3 (nuclear receptor subfamily 2 group E member 3)
- NR3C1 (nuclear receptor subfamily 3 group C member 1)
- NRP1 (neuropilin 1)
- NRXN3 (neurexin 3)
- PPFIBP2 (PPFIB scaffold protein 2)
- PPIA (peptidylprolyl isomerase A)
- PRDM5 (PR/SET domain 5)
- PRPF18 (pre-mRNA processing factor 18)
- PRR14 (proline rich 14)
- PTPN22 (protein tyrosine phosphatase non-receptor type 22)
- PVR (PVR cell adhesion molecule)
- SDHD (succinate dehydrogenase complex subunit D)
- STX1A (syntaxin 1A)
- TANC2 (tetratricopeptide repeat, ankyrin repeat and coiled-coil containing 2)
- TAOK2 (TAO kinase 2)
- TCF20 (transcription factor 20)
- TM4SF1 (transmembrane 4 L six family member 1)
- TM6SF1 (transmembrane 6 superfamily member 1)
- TOX4 (TOX high mobility group box family member 4)
- TRAPPC6A (trafficking protein particle complex subunit 6A)
- ULK2 (unc-51 like autophagy activating kinase 2)
- YIPF1 (Yip1 domain family member 1)
- ZFAND5 (zinc finger AN1-type containing 5)

Down-regulated or lower (66):
- ACVRL1 (activin A receptor like type 1)
- ADAM23 (ADAM metallopeptidase domain 23)
- ADM (adrenomedullin)
- ADRB2 (adrenoceptor beta 2)
- ALDH7A1 (aldehyde dehydrogenase 7 family member A1)
- APMAP (adipocyte plasma membrane associated protein)
- AQP1 (aquaporin 1 (Colton blood group))
- ARMH3 (armadillo like helical domain containing 3)
- ASIC2 (acid sensing ion channel subunit 2)
- ASS1 (argininosuccinate synthase 1)
- ATG3 (autophagy related 3)
- ATP13A1 (ATPase 13A1)
- ATP9A (ATPase phospholipid transporting 9A)
- ATPAF2 (ATP synthase mitochondrial F1 complex assembly factor 2)
- ATXN10 (ataxin 10)
- ATXN7L1 (ataxin 7 like 1)
- B4GALT3 (beta-1,4-galactosyltransferase 3)
- BAIAP3 (BAI1 associated protein 3)
- BCAT2 (branched chain amino acid transaminase 2)
- BTBD3 (BTB domain containing 3)
- CACNB1 (calcium voltage-gated channel auxiliary subunit beta 1)
- CALM1 (calmodulin 1)
- CAPG (capping actin protein, gelsolin like)
- CASP3 (caspase 3)
- CCDC81 (coiled-coil domain containing 81)
- CCL5 (C-C motif chemokine ligand 5)
- CCNB1 (cyclin B1)
- CCT3 (chaperonin containing TCP1 subunit 3)
- CD3E (CD3 epsilon subunit of T-cell receptor complex)
- CEP83 (centrosomal protein 83)
- CHI3L1 (chitinase 3 like 1)
- COASY (Coenzyme A synthase)
- COG7 (component of oligomeric golgi complex 7)
- DENR (density regulated re-initiation and release factor)
- DNPH1 (2'-deoxynucleoside 5'-phosphate N-hydrolase 1)
- DPY19L2P2 (DPY19L2 pseudogene 2)
- DRD1 (dopamine receptor D1)
- EHMT1 (euchromatic histone lysine methyltransferase 1)
- ELK1 (ETS transcription factor ELK1)
- ENDOU (endonuclease, poly(U) specific)
- ESRRA (estrogen related receptor alpha)
- FAM149A (family with sequence similarity 149 member A)
- FAM149B1 (family with sequence similarity 149 member B1)
- FGA (fibrinogen alpha chain)
- FGFR3 (fibroblast growth factor receptor 3)
- GABRR2 (gamma-aminobutyric acid type A receptor subunit rho2)
- GNG5 (G protein subunit gamma 5)
- GYS1 (glycogen synthase 1)
- H2BC5 (H2B clustered histone 5)
- HCG4 (HLA complex group 4)
- HLA-DRA (major histocompatibility complex, class II, DR alpha)
- HMGCR (3-hydroxy-3-methylglutaryl-CoA reductase)
- IPO13 (importin 13)
- JADE2 (jade family PHD finger 2)
- KNOP1 (lysine rich nucleolar protein 1)
- KYAT3 (kynurenine aminotransferase 3)
- METRN (meteorin, glial cell differentiation regulator)
- NALF2 (NALCN channel auxiliary factor 2)
- NPAT (nuclear protein, coactivator of histone transcription)
- QTGAL (queuosine-tRNA galactosyltransferase)
- RAB3GAP1 (RAB3 GTPase activating protein catalytic subunit 1)
- RAC2 (Rac family small GTPase 2)
- RALB (RAS like proto-oncogene B)
- SKP1 (S-phase kinase associated protein 1)
- TXNL4B (thioredoxin like 4B)
- ZSCAN12 (zinc finger and SCAN domain containing 12)
